Gene set: CPC019 VCAP 24H-BRD-K51189903-10.0
Species: Homo sapiens
Database: Enrichr library LINCS L1000 Chem Pert
Set type: genes differentially expressed after treatment with a drug or compound
Resource: https://clue.io/

Up-regulated or higher (26):
AKT1 ATN1 B4GALT1 CACNA1C CAST CCDC144A CD4 CDKN2D CIB2 DEFB1 DENND3 ESR1 GABRB3 GPER1 GYPA GYS1 KLHL22 KLHL23 KRT84 LHCGR MAN2B1 NFIB PLS1 PSMB10 SMARCA4
ZWINT

Down-regulated or lower (17):
- ZSCAN16 (zinc finger and SCAN domain containing 16)
- IGFBP1 (insulin like growth factor binding protein 1)
- ATF1 (activating transcription factor 1)
- HCG4B (HLA complex group 4B)
- HNRNPH3 (heterogeneous nuclear ribonucleoprotein H3)
- ZYX (zyxin)
- PDIA6 (protein disulfide isomerase family A member 6)
- ZSCAN12 (zinc finger and SCAN domain containing 12)
- ADCK2 (aarF domain containing kinase 2)
- CD47 (CD47 molecule)
- ZZEF1 (zinc finger ZZ-type and EF-hand domain containing 1)
- KLHL26 (kelch like family member 26)
- NPAS2 (neuronal PAS domain protein 2)
- HSPG2 (heparan sulfate proteoglycan 2)
- IGFBP2 (insulin like growth factor binding protein 2)
- NR3C1 (nuclear receptor subfamily 3 group C member 1)
- GRM4 (glutamate metabotropic receptor 4)
